# CPC016 A375 6H-na-tosyl-phe chloromethyl ketone-10.0

Organism: Homo sapiens
Source: Enrichr library LINCS L1000 Chem Pert
Set type: genes differentially expressed after treatment with a drug or compound
Resource: https://clue.io/

Up-regulated or higher (18):
SMC1A, ALDOB, HSPH1, DSG2, CLN3, AAGAB, IL6ST, AKT3, DTL, GAA, PTK2B, ERBB3, MELK, CDHR1, ERLIN1, SYNGR3, ADCY2, EP300

Down-regulated or lower (23):
- ZSCAN18 (zinc finger and SCAN domain containing 18)
- CREBL2 (cAMP responsive element binding protein like 2)
- DNTTIP2 (deoxynucleotidyltransferase terminal interacting protein 2)
- KIAA0509
- ZWINT (ZW10 interacting kinetochore protein)
- ZXDC (ZXD family zinc finger C)
- DLEC1 (DLEC1 cilia and flagella associated protein)
- TMEM230 (transmembrane protein 230)
- VIPAS39 (VPS33B interacting protein, apical-basolateral polarity regulator, spe-39 homolog)
- LPGAT1 (lysophosphatidylglycerol acyltransferase 1)
- CDKN2D (cyclin dependent kinase inhibitor 2D)
- HFE (homeostatic iron regulator)
- ENPP1 (ectonucleotide pyrophosphatase/phosphodiesterase 1)
- CDC14B (cell division cycle 14B)
- ZSCAN5A (zinc finger and SCAN domain containing 5A)
- AGK (acylglycerol kinase)
- ZXDB (zinc finger X-linked duplicated B)
- RAB3GAP2 (RAB3 GTPase activating non-catalytic protein subunit 2)
- ZSWIM1 (zinc finger SWIM-type containing 1)
- ZWILCH (zwilch kinetochore protein)
- HLA-DRA (major histocompatibility complex, class II, DR alpha)
- HNRNPL (heterogeneous nuclear ribonucleoprotein L)
- ZSCAN2 (zinc finger and SCAN domain containing 2)
